Gene set: CPC016 HEPG2 6H-pyrrolidinedithiocarbamate ammonium-10.0
Species: Homo sapiens
Database: Enrichr library LINCS L1000 Chem Pert
Set type: genes differentially expressed after treatment with a drug or compound
Resource: https://clue.io/

Up-regulated or higher (26):
- ABCA1 (ATP binding cassette subfamily A member 1)
- ADGRE5 (adhesion G protein-coupled receptor E5)
- ALDOB (aldolase, fructose-bisphosphate B)
- AMT (aminomethyltransferase)
- AMZ2 (archaelysin family metallopeptidase 2)
- APBB2 (amyloid beta precursor protein binding family B member 2)
- BNC2 (basonuclin zinc finger protein 2)
- CALU (calumenin)
- CASKIN2 (CASK interacting protein 2)
- CD4 (CD4 molecule)
- CDHR1 (cadherin related family member 1)
- CEP97 (centrosomal protein 97)
- CNOT6 (CCR4-NOT transcription complex subunit 6)
- EDEM3 (ER degradation enhancing alpha-mannosidase like protein 3)
- ERLIN1 (ER lipid raft associated 1)
- GAPDH (glyceraldehyde-3-phosphate dehydrogenase)
- HADHA (hydroxyacyl-CoA dehydrogenase trifunctional multienzyme complex subunit alpha)
- HSPH1 (heat shock protein family H (Hsp110) member 1)
- IGHM (immunoglobulin heavy constant mu)
- MAU2 (MAU2 sister chromatid cohesion factor)
- MELK (maternal embryonic leucine zipper kinase)
- NOX4 (NADPH oxidase 4)
- PHGDH (phosphoglycerate dehydrogenase)
- PTK2B (protein tyrosine kinase 2 beta)
- SMC1A (structural maintenance of chromosomes 1A)
- SYNGR3 (synaptogyrin 3)

Down-regulated or lower (18):
- AAGAB (alpha and gamma adaptin binding protein)
- ABCA6 (ATP binding cassette subfamily A member 6)
- AKIRIN2-AS1
- ALG12 (ALG12 alpha-1,6-mannosyltransferase)
- AP3S2 (adaptor related protein complex 3 subunit sigma 2)
- ATP2B1 (ATPase plasma membrane Ca2+ transporting 1)
- AZGP1 (alpha-2-glycoprotein 1, zinc-binding)
- BAHCC1 (BAH domain and coiled-coil containing 1)
- CREBBP (CREB binding lysine acetyltransferase)
- DDR2 (discoidin domain receptor tyrosine kinase 2)
- FPGS (folylpolyglutamate synthase)
- ITCH (itchy E3 ubiquitin protein ligase)
- NEU2 (neuraminidase 2)
- NRIP3 (nuclear receptor interacting protein 3)
- SSTR3 (somatostatin receptor 3)
- XK (X-linked Kx blood group antigen, Kell and VPS13A binding protein)
- ZNF821 (zinc finger protein 821)
- ZNF83 (zinc finger protein 83)
